Set: LJP005 MCF10A 3H-NVP-AUY922-0.12
Species: Homo sapiens
Database: Enrichr library LINCS L1000 Chem Pert
Set type: genes differentially expressed after treatment with a drug or compound
Resource: https://clue.io/

Up-regulated or higher (28):
- HSPA1A (heat shock protein family A (Hsp70) member 1A)
- FOXF1 (forkhead box F1)
- HBB (hemoglobin subunit beta)
- PLCB4 (phospholipase C beta 4)
- PDZK1 (PDZ domain containing 1)
- IFI6 (interferon alpha inducible protein 6)
- CRYZ (crystallin zeta)
- EAPP (E2F associated phosphoprotein)
- TYRP1 (tyrosinase related protein 1)
- HSPA6 (heat shock protein family A (Hsp70) member 6)
- DNAJB1 (DnaJ heat shock protein family (Hsp40) member B1)
- EIF1AY (eukaryotic translation initiation factor 1A Y-linked)
- ABHD4 (abhydrolase domain containing 4, N-acyl phospholipase B)
- JMJD6 (jumonji domain containing 6, arginine demethylase and lysine hydroxylase)
- MAP7 (microtubule associated protein 7)
- HSPB1 (heat shock protein family B (small) member 1)
- MATN2 (matrilin 2)
- HOPX (HOP homeobox)
- NPR3 (natriuretic peptide receptor 3)
- GATM (glycine amidinotransferase)
- PECAM1 (platelet and endothelial cell adhesion molecule 1)
- ASMTL (acetylserotonin O-methyltransferase like)
- DDX3Y (DEAD-box helicase 3 Y-linked)
- P4HA2 (prolyl 4-hydroxylase subunit alpha 2)
- HSPB8 (heat shock protein family B (small) member 8)
- TMEM97 (transmembrane protein 97)
- BAG3 (BAG cochaperone 3)
- KDM5D (lysine demethylase 5D)

Down-regulated or lower (44):
- JAG1 (jagged canonical Notch ligand 1)
- AKAP12 (A-kinase anchoring protein 12)
- PTN (pleiotrophin)
- TIPARP (TCDD inducible poly(ADP-ribose) polymerase)
- SERPINE1 (serpin family E member 1)
- IRS2 (insulin receptor substrate 2)
- IGFBP1 (insulin like growth factor binding protein 1)
- EGR3 (early growth response 3)
- EGR2 (early growth response 2)
- TSPAN8 (tetraspanin 8)
- FOSB (FosB proto-oncogene, AP-1 transcription factor subunit)
- EREG (epiregulin)
- DDIT4 (DNA damage inducible transcript 4)
- NFKBIA (NFKB inhibitor alpha)
- HIRA (histone cell cycle regulator)
- IER3 (immediate early response 3)
- XIST (X inactive specific transcript)
- WEE1 (WEE1 G2 checkpoint kinase)
- LDLR (low density lipoprotein receptor)
- NNMT (nicotinamide N-methyltransferase)
- PEG10 (paternally expressed 10)
- DUSP4 (dual specificity phosphatase 4)
- KLF4 (KLF transcription factor 4)
- MCL1 (MCL1 apoptosis regulator, BCL2 family member)
- SPP1 (secreted phosphoprotein 1)
- PEG3 (paternally expressed 3)
- RAD23B (RAD23 nucleotide excision repair protein B)
- HSD17B11 (hydroxysteroid 17-beta dehydrogenase 11)
- FOSL1 (FOS like 1, AP-1 transcription factor subunit)
- AREG (amphiregulin)
- CHST2 (carbohydrate sulfotransferase 2)
- CST3 (cystatin C)
- OPN3 (opsin 3)
- MYC (MYC proto-oncogene, bHLH transcription factor)
- KRT23 (keratin 23)
- NFIL3 (nuclear factor, interleukin 3 regulated)
- ZFP36 (ZFP36 zinc finger CCCH-type)
- DUSP6 (dual specificity phosphatase 6)
- IGFBP2 (insulin like growth factor binding protein 2)
- EGR1 (early growth response 1)
- CEBPB (CCAAT enhancer binding protein beta)
- TCF7L2 (transcription factor 7 like 2)
- CDK19 (cyclin dependent kinase 19)
- TIMP1 (TIMP metallopeptidase inhibitor 1)
